# GSE143782 3 V 11 CALCITRIOL HUMAN

Organism: Homo sapiens
Source: Enrichr library RummaGEO DrugPerturbations 2025
Set type: genes differentially expressed after treatment with a drug or compound
Resource: https://rummageo.com/

Up-regulated or higher (696):
BOLA2B, ID3, GIGYF1, PTTG1, SUB1, ADAM11, COL28A1, NHP2, ANXA9, PTDSS1, FAM78B, MRPL11, PALD1, EIF3H, ISY1-RAB43, NPM3, PDE8B, ZNF296, SCX, CST1, RIMBP2, DDTL, CTNNBL1, STK31, ECI2,
RACK1, CENPV, COX6C, THEM6, MFSD2B, EEF1B2, PTCD1, DNAJC15, SLIRP, CFAP68, HDGF, ZNF34, ZNF703, ANKRD27, LARGE2, MAP3K7CL, TBX3, TERT, NOD2, TAF6, UBE2C, EEF1D, ID1, DDX41, AGAP3,
AMER1, EML3, MAF1, WIF1, PDE6G, SLC25A26, RPL36A, IRAK2, GREB1, ETF1, CACHD1, MCF2, MED30, NELFE, SBSPON, NKPD1, CDC37, PSMA6, PRSS41, RBM38, SLC43A1, LHFPL7, HDGFL2, RPS10, COMTD1,
TOMM6, RASGRF1, PRELID1, UQCRHL, DNAH14, CAMKMT, CES1, ANKRD13B, RNF113A, CDC26, SP5, KRT37, IFRD1, FAM174C, PEX16, CHCHD6, DEFA5, DPEP1, RPL39, HTRA2, LSM4, SH2B2, NDUFB9, CST2, SYNGAP1,
MRPL40, CHCHD2, PITX1, MRPL37, OTX1, MED10, NPIPB3, ICA1, TMA7, PLTP, MAP3K8, NEURL2, TOMM7, RPP21, PPIH, GPHRB, NLE1, ADRA2C, CC2D1A, BZW2, AOC3, TMEM151A, NPM1, KRT36, CEBPB,
MAPK12, FRAT2, UBE2Z, CSNK1G2, SUPT3H, AOC2, CCNI, DGAT2, RPIA, RPL35, RFXANK, VSNL1, HOXB3, NT5DC2, ZNF787, LDLRAD3, PCOLCE2, RASIP1, ALKBH6, NKAP, STOML2, NES, PPFIA3, PPP1R11, RPL21,
POLR2J, RPL15, STPG4, PCBD1, TRIM71, CYP3A7-CYP3A51P, FOXP4, FLT3LG, RAD54B, FUNDC2, DDN, VDAC2, NPSR1, EPSTI1, S100A4, RIPPLY1, TFAP2C, DNMT3L, SNRPF, STAB1, PFDN2, HSP90AB1, KHK, UQCRB, MEST,
RBIS, LAPTM4B, FAU, VWA2, HES6, RNF5, CEP95, TMPRSS13, MVB12A, LSM2, FTL, ACOT13, GFRA3, RPL32, KLK8, AMBP, SNRPD2, ZNF496, CUL4A, COL5A1, KHDC4, HSF1, MZT2A, XRCC1, NCBP2AS2,
ELOC, DDX27, ALOX15, FAM110D, CAMKV, KRT23, PARP10, MZT2B, NDUFA1, SVOPL, NECAB3, PPP2R3B, NDUFS7, WNT11, NR6A1, DRD2, IPO5, NAT9, MRPL45, DGUOK, MX1, RPS7, DCAF15, TNFAIP8L2-SCNM1, ID4,
RPS18, COL26A1, SMARCD2, STX4, ATP4A, CUTA, PLCG2, POU5F1B, SH2D2A, TTC27, KRT35, KCNJ14, OTP, PDAP1, SELENOH, GRINA, KRT39, MRPS31, SNRPC, FBXL6, TM9SF4, A2ML1, RAPGEF4, RBMX2, DACH1,
DLL1, PPP2R5D, PREB, POP7, CSK, TMEM52, TRIR, DLX6, BNIP1, E2F5, RAB3IL1, ZNF768, KCTD20, ROMO1, MKRN2, ATOH8, GXYLT2, GTF3A, BOD1, CSNK2B, DDX50, MRPS22, SLC39A7, TUBB2B, WRNIP1,
MAGEA9B, PGF, PCID2, FNTA, CDYL, TNFRSF1B, ASIC1, AP5Z1, NGDN, NDUFV1, CHCHD10, TUFM, EIF2AK1, KLKB1, ZNF775, UQCRH, PIGU, TOX4, GAREM2, IQCB1, ARHGEF25, SLC52A2, TMUB1, ELOVL5, STRBP,
ORM2, LTAP1, TSEN2, PTMA, UBAP2, RPS13, ABHD16A, ATRAID, LHX6, PPOX, DAZAP1, KCNAB2, GRK5, SLC27A5, ZFTRAF1, GPKOW, APOC1, USP25, IL36RN, GGH, TMC8, RPS6, EHMT2, DPF1, NSMCE4A,
APEX1, BCL2L12, NDUFB11, ATP5F1D, ATP1B3, BCL7C, RPS27A, SMOC2, MRPL13, LSM8, YBX1, CDK5RAP1, NFE2, NDUFA11, SET, PPP1R35, PSMA2, BORA, GLIPR1, IL36G, URGCP-MRPS24, DOCK11, LSM7, TBKBP1, UIMC1,
PTGES3L, PQBP1, BST2, PRR5, PLAC1, ZNF74, SYT8, LTB4R, EIF3G, CHCHD3, SNRPA, FBL, RGS16, RSL24D1, TATDN1, KRT83, GHDC, FMNL3, MLXIPL, NXF2B, CBX2, KCNH2, PET100, TMEM238, PTP4A3,
LSM3, GRIN2D, MRPL9, DBI, MARK1, SUCLA2, TDRD3, PIWIL1, HOXC12, MRPL21, PLEKHA4, SLC4A2, HOXA11, VASH2, AXIN2, ATP5MJ, SPATA2, SRF, NEK3, LRRC37B, ZNF200, GET4, EIF3K, EMID1, RNF44,
EIF4A3, KRT31, PGC, BRD2, VPS72, SLC30A3, SHARPIN, RGL2, PDILT, NME2, KLK15, BPI, DDC, SNW1, HNRNPA1L3, DNMT3A, MYLIP, PRR14, KIZ, GPN1, TRIM27, PRR7, TAF10, LEF1, RPL37,
PRICKLE3, PRMT1, ZNF358, RPS25, NRXN3, HES7, IFITM1, CCR3, AKAP14, DPM1, PFDN4, MTA1, LY6G6F, SEMA3A, REG3A, RPL38, SLC29A1, BCL11A, ZCCHC7, SORBS1, MFAP2, TIMM50, DNAH17, NDUFAB1, SS18L2,
ZNF579, EXOSC1, DTX2, ARHGEF19, RBBP8NL, BTN3A1, PBX2, FOXK2, MX2, SYNGR1, ATG9B, RPL36, RPL35A, NDUFAF7, BUD31, EXOSC7, DEPDC7, REX1BD, DUSP2, AHCY, DLL3, DMD, MIX23, ANP32B, RPL14,
KCNMB4, RPS15A, LIN9, PLCG1, S100A5, DLGAP3, DDX39B, TSPAN6, ASPNAT, CARM1, PSMB7, DLX4, TPM2, IMPDH2, PKN3, FUT1, AHRR, KRT38, BTN2A1, TIMM9, PCGF1, IMPDH1, GSTK1, RPL7, ZC3H3,
PITX2, DBNDD2, SNORC, ATP5PD, CELSR3, KAT8, MYH7B, ZNF385C, PDHA1, RPUSD4, CPSF1, ISM2, MRPS9, KIF19, SMYD5, ZHX1-C8orf76, ATP5MF, GNL3, DNASE1L2, TOP1MT, STX10, FZD9, POLR1H, TEAD3, SDHAF1,
PTGES3L-AARSD1, PCP2, TSPEAR, RNASE7, TGIF2, HSPD1, GPC2, TIMM44, EIF6, ART5, OSR2, TIMM17B, TMEM216, SMTNL2, LGR6, RFNG, ZNF251, NDUFB8, TRAF5, DIO3, PSMG3, TFR2, TH, ZDHHC19, S1PR2,
NUP85, ZNF395, OXLD1, AXDND1, CLPP, CPAP, SSBP4, SEM1, OBSCN, MRPL4, OOEP, TMPRSS5, LIN7A, NFKBIL1, WDR86, DNM3, CD247, TCF7L1, AKNAD1, MRPL52, TARS1, RPL27, C6orf136, APBA3, SLCO1A2,
NABP2, RAMP2, MSX2, RGS14, BUD23, RP9, COLEC11, HDAC3, PAH, THAP4, RTF2, RPL8, PHB1, NDUFA10, NOP16, TIMM13, COPS5, HOXC13, HEY2, AEBP1, CHST13, DAXX, CMC4, GNG4, MAGEB17,
TAFAZZIN, CGREF1, SNTA1, SIM2, NDUFB7, RPS15, GPSM2, CPNE7, RALY, HCAR1, RUNX2, CRIPTO, RUNX3, SCMH1, TRPM2, CCDC167, TFDP2, YDJC, ADGRD2, LRRC32, EIF2B5, DOC2A, WASHC1, SOHLH1, FSD1,
GDPD5, PPP1R16A, WIPI2, OTOF, ITGA9, RPS14, MYRIP, GNL1, IZUMO1, RSL1D1, AGMAT, TFAP4, RBAK-RBAKDN, SLC6A20, RPRM, MLLT6, DCAF13, TMEM243, SALL4, KLRC3, PLEKHA2, GTF2IRD1, CALB1, SPTBN4, MRPS24,
ESRRA, SPATC1, OPLAH, PAFAH1B3, AURKA, MSI1, RPS20, EOLA1, AUP1, ADCY8, NEUROG2, F13A1, C1GALT1C1L, NDUFAF2, NTMT2, MMP11, PSMA7, MRRF, ZNF695, RPL19, SRPX2, MRPS18B, MDH2, MSTO1, MRPL55,
TPX2, RPN1, PCDHB10, COX7B, PSMB3, POLR2I, RPL30, NKD1, RAB15, UNC93A, UBXN1, CHCHD7, EIF3E, C1orf35, NKD2, SART1, DPH5, SEPTIN6, UQCC3, PLPBP, NXPH3

Down-regulated or lower (851):
AADAC, AAK1, ABAT, ABCA12, ABCA3, ABCD3, ABR, ABTB3, ACTA2, ACTR2, ADAM10, ADAM15, ADAM8, ADAM9, ADAMTS9, ADCY9, ADGRG6, ADHFE1, AFDN, AFF4, AGPS, AGR3, AKAP12, AKAP3, AKR1B10,
ALG10B, AMOT, AMPD3, AMT, ANGPTL3, ANK1, ANKFY1, ANKRD50, ANO5, ANXA2, ANXA5, ANXA8L1, AP1G1, AP1S3, APBA2, APBB1, APLP1, APPBP2, ARB2A, ARFIP1, ARHGAP24, ARHGAP29, ARHGEF12, ARHGEF17, ARHGEF37,
ARK2C, ARL15, ARMCX2, ARPP19, ARSA, ARSD, ASAH2B, ASB8, ASCC3, ASH1L, ASPHD2, ATG10, ATG5, ATL3, ATOSA, ATP1B1, ATP2A2, ATP2C1, ATRN, ATXN7L3B, AXL, B3GNT3, B3GNT7, B4GALT6, BBS12,
BCAP29, BCL2L10, BEX2, BEX4, BHLHE41, BICD1, BICDL1, BLNK, BLOC1S6, BMERB1, BMP2K, BMPR2, BOLA2B, BTBD10, BTBD3, BTBD7, BTBD9, C11orf24, C11orf65, C18orf32, C1orf116, C1RL, C4BPB, C5orf24, C6orf120,
C8orf48, CAB39, CABLES1, CAMKK2, CAMSAP2, CAND1, CANT1, CAPN2, CAPRIN2, CAPZA1, CASD1, CASZ1, CAV2, CBX6, CCDC125, CCDC60, CCDC68, CCDC85A, CCN2, CCNYL1, CD109, CD151, CD24, CD55, CD59,
CD70, CD74, CDC42EP2, CDC50A, CDC50B, CDK14, CDKN2B, CDS2, CDYL2, CELSR1, CEMIP2, CEP104, CEP15, CEP192, CEP85L, CERS6, CERT1, CFAP300, CFAP44, CFLAR, CGGBP1, CHD9, CHEK2, CHMP2B, CHST3,
CISD2, CITED2, CKAP4, CKLF-CMTM1, CLCF1, CLDN23, CMPK1, CMTM3, CNKSR3, CNTLN, CNTN3, COL18A1, COL4A2, CORO1C, COTL1, CPEB2, CPM, CPNE8, CPQ, CREBL2, CRK, CRYBG1, CSNK1G1, CSRP1, CTSE,
CTTNBP2NL, CX3CL1, CXCL16, CYB5D2, CYFIP1, DAPK1, DAPP1, DCBLD2, DCPH1, DDAH1, DDO, DENND4A, DENND6A, DGCR2, DHCR24, DHRS9, DICER1, DIP2C, DIRAS3, DKK1, DMRTA1, DMTN, DMXL1, DNAI3, DNAJB14,
DNAJC16, DNAL4, DNALI1, DOCK5, DPP8, DPYD, DSE, DSTN, DTWD2, DUS4L-BCAP29, DUSP4, DYNC1LI2, DYNC2H1, DYNLT3, EDA2R, EDEM3, EDIL3, EDN1, EEA1, EEF1A2, EFNA5, EID1, EIF4G2, ELK4, ELMOD2,
ELOVL7, EMC1, ENPP3, ENSA, ENTPD4, ENTREP1, EP300, EPB41L3, EPB41L4A, EPS8, ERBIN, ERC1, ERI1, ETFBKMT, ETFDH, ETFRF1, ETNK1, ETS1, ETV1, EVI5, EVI5L, EXOC6B, EXTL3, F2R, F5,
FAM110C, FAM120B, FAM135A, FAM174B, FAM20C, FAM222B, FAM3C, FAM50B, FAR1, FARP2, FASN, FBLIM1, FBP1, FBXL17, FCHO2, FER, FGD4, FGD6, FGF13, FGL1, FHIP2A, FHL2, FICD, FKBP1A, FKTN,
FNDC3B, FNIP2, FOXA1, FRS2, FRYL, FUCA1, FYCO1, FZD1, FZD6, FZD9, GABPA, GALNT1, GAMT, GASK1B, GDF15, GGT6, GJA3, GJB2, GJB6, GLI3, GLRB, GLTP, GLYR1, GMFB, GNAI1,
GNAQ, GNB5, GNG10, GNPTAB, GOLGA8N, GOLM2, GOPC, GPER1, GPR180, GPR27, GPR87, GPX8, GRAMD2B, GSKIP, GSTM2, GTF2A1, GTF2H5, GXYLT1, HCFC2, HCN4, HDGFL3, HES2, HIGD1A, HIPK1, HIPK3,
HIVEP2, HIVEP3, HMSD, HOMER2, HOXB13, HS6ST2, HSPA1A, HSPA2, HSPB6, HTR1B, IBTK, ICAM2, IDS, IFI16, IFI27, IFNAR1, IL10RA, IL18, IL18R1, IL1B, IL1R1, IL1RN, IL6ST, IL7, IMPACT,
INA, INKA2, INTS10, INTS9, IPO8, IQCN, IRAK3, IRS1, ITFG1, ITFG2, ITGA2, ITGA3, ITGB1, KAT2B, KATNBL1, KCNF1, KCTD1, KCTD12, KCTD21, KIAA0513, KIAA0825, KIF13A, KIF16B, KIF1B, KITLG,
KLF5, KLF9, KLHDC1, KLHDC7A, KLHL2, KLHL34, KLHL42, KLK10, KMT2D, KRABD1, KRABD3, KRT15, KRT18, KRT19, KRT79, KRT8, LAMA4, LATS1, LGALS3BP, LGR4, LIF, LIFR, LIN7C, LINGO4, LIPH,
LIX1L, LNPEP, LNX1, LONP2, LONRF2, LPP, LRP11, LRRC57, LTBP1, LTN1, LXN, LYNX1-SLURP2, LYRM9, LZIC, MACF1, MACROD2, MAGED4, MAGED4B, MAGI3, MAMDC2, MAMLD1, MAN2A1, MANEA, MANSC1, MAOB,
MAP1LC3A, MAP2K3, MAP2K4, MAP3K1, MAP3K2, MAPK1IP1L, MARCKS, MARVELD2, MAST4, MCMDC2, MDFIC, MDM2, MECOM, MED11, MED21, MFAP4, MFHAS1, MFSD6L, MIA3, MICAL2, MICAL3, MIEF2, MIGA1, MINDY1, MINPP1,
MIPOL1, MLPH, MMAA, MMP1, MMP10, MMP7, MOB3A, MOB3B, MOCS2, MON2, MPDU1, MRPL42, MSLN, MSN, MSRA, MTMR10, MTMR9, MTUS1, MUC1, MUC12, MUC4, MUC5AC, MYH10, MYO5C, MYO6,
MYO9A, MYOF, MYOM2, MYORG, MYOT, MYT1, N4BP1, NALF2, NAP1L2, NBPF1, NBPF14, NBPF3, NCOA4, NDN, NDP, NECAP1, NECTIN4, NEK7, NETO2, NFIB, NHS, NIPAL1, NKX2-8, NME5, NMNAT2,
NOTCH2, NPDC1, NPTXR, NR2C2, NRGN, NRSN2, NSFL1C, NT5C2, NTN1, NUAK1, NUDT11, NUDT4, NUS1, OPN3, ORMDL2, OTOP3, OTUD4, OXCT1, PAFAH1B2, PAFAH2, PALLD, PANK2, PARP11, PARVA, PCDH1,
PCDHGC3, PCSK5, PCYOX1, PDE4D, PDE6B, PDZD8, PELI2, PFKFB2, PGAP3, PGCKA1, PGGT1B, PHC3, PHIP, PHLDA2, PHLDA3, PHLDB2, PIGN, PITPNA, PITPNM3, PKIA, PKN2, PLA2G4A, PLBD2, PLCL2, PLEKHA6,
PLEKHG1, PLXNA2, POTEF, POU1F1, PPA2, PPIC, PPIP5K1, PPP1R14C, PPP1R36, PPP1R9A, PPP3CA, PPP3CB, PPP4R1, PRAC1, PRAC2, PRDM2, PRG2, PRKAR1A, PRKN, PRKX, PRMT2, PRMT2IP, PROM2, PRPH2, PRRG4,
PRXL2B, PSD3, PSTPIP1, PTAFR, PTAR1, PTER, PTGER4, PTP4A1, PTPN21, PTPRM, PTPRU, PUM1, PURA, PYROXD1, RAB14, RAB21, RAB27B, RAB32, RAB38, RAB3B, RAB8A, RAB8B, RAMAC, RASEF, RASSF2,
RASSF6, RBL1, RBM46, RDH5, REEP3, REEP5, REG4, RELCH, RELL1, REST, RHBDL2, RNF150, RPE65, RPS27L, RPS6KA6, RRBP1, RRM2B, RSPH1, RSPH3, RTN4, RTP4, SCAF11, SCAMP1, SCAMP2, SCARA3,
SCG5, SCOC, SCYL2, SDC2, SEC14L2, SEC16B, SEC22B, SECISBP2L, SEMA3C, SEMA4F, SENP8, SERPINA1, SERPINA3, SERPINB5, SERPINB7, SESN1, SESTD1, SETD7, SFMBT2, SGCB, SGMS1, SGMS2, SH2D4A, SH3BGRL, SH3BGRL3,
SH3RF1, SHOC2, SHROOM3, SIPA1L2, SLC15A4, SLC17A5, SLC1A1, SLC25A24, SLC26A4, SLC28A3, SLC2A10, SLC30A1, SLC30A4, SLC30A7, SLC35A1, SLC35F5, SLC35G2, SLC40A1, SLC41A2, SLC45A1, SLC4A3, SLC5A3, SLC6A12, SLC8B1, SLTM,
SMAD2, SMAD3, SMAD5, SMC5, SMIM10L2B, SNAI2, SNAP23, SNED1, SNX14, SNX7, SOCS6, SP140L, SP8, SPA17, SPACA6, SPATA18, SPCS3, SPDEF, SPG11, SPINK13, SPINK5, SPINK9, SPNS1, SPON1, SPRED1,
SQOR, SRGAP1, SS18, SSH1, ST6GALNAC1, STAC3, STEAP2, STXBP5, SUCO, SVIL, SYNJ2BP, SYNPO, SYT12, SYT9, SYTL4, TANC2, TAOK1, TAOK2, TAPT1, TAS2R10, TBL1XR1, TDRP, TENT5A, TEP1, TET2,
TGFA, TGFBR2, THBD, THRB, TIAM2, TJP1, TK2, TLCD4, TLNRD1, TLR1, TLR5, TM7SF3, TMC5, TMED2, TMED7, TMEM106B, TMEM131, TMEM181, TMEM184C, TMEM217, TMEM220, TMEM230, TMEM242, TMEM245, TMEM35A,
TMEM47, TMEM50B, TMEM87B, TMOD2, TMOD3, TMSB15C, TMTC3, TMX3, TNFRSF10A, TNFRSF10C, TNFRSF12A, TNFRSF21, TNFSF13, TNKS2, TNPO1, TOB1, TP53INP1, TPK1, TRAPPC8, TRIM22, TRIM8, TRNP1, TRPC1, TSLIG3B, TSPAN1,
TSPYL1, TTC6, TTC9, TTR, TUBB6, TUSC1, TUSC3, TWSG1, UBASH3B, UBE2G1, UBE2W, UBE3A, UBE4A, UBN1, UBQLN2, UBR1, UGT2B15, UHMK1, ULK2, UNC119B, USP34, UTRN, VAV1, VEZT, VGLL3,
VILL, VNN1, VPS13C, VPS13D, VPS29, VPS36, VPS4B, VPS53, VSIG2, VSTM5, VTA1, VWA1, VWA5A, WASHC4, WDFY3, WDR26, WDR44, WFDC12, WNK1, WNT7A, WNT7B, WNT9A, WSCD1, WTAP, WWTR1,
XPC, YES1, ZBTB41, ZBTB42, ZBTB8A, ZC3H12C, ZCCHC2, ZFAND6, ZFHX3, ZFP90, ZG16B, ZMAT3, ZMYND15, ZNF106, ZNF185, ZNF25, ZNF334, ZNF407, ZNF462, ZNF543, ZNF654, ZNF655, ZNF662, ZSCAN23, ZSWIM6,
ZZEF1

Study: GSE143782
